Tagatose
Homo sapiens, Enrichr library LINCS L1000 Chem Pert Consensus Sigs

Set type: genes differentially expressed after treatment with a drug or compound
Resource: https://maayanlab.cloud/sigcom-lincs/#/Download

Up-regulated or higher (248):
ABCA8, ABCD3, ACAT1, ACSL1, ADCY9, ADH1B, ADIPOQ, ADIRF, AEBP1, AKR7A2, AMMECR1, ANGPTL2, ANOS1, AOC3, AQP3, ARG2, ARPP19, ASS1, AZGP1, BAG3, BARD1, BPIFA1, BST2, CALCA, CANT1,
CAPN2, CCDC69, CCN5, CCNB2, CCND2, CD14, CD320, CD36, CD55, CDA, CDC25B, CDKN2C, CFD, CFH, CHRDL1, CILP, CKAP2, CLEC3B, CLTB, COL16A1, COMP, CRABP2, CREB1, CRISPLD2, CRYM,
CST1, CX3CR1, CXCL1, CXCL14, CXCL2, CXCL3, DCLK1, DCN, DEGS1, DENND1B, DEPDC1, DERA, DHCR24, DLGAP5, DMAC2L, DPP4, DPYSL2, ECHDC3, EFEMP1, EGR1, EIF1AX, EIF4G1, EMP2, EVC, EXT1,
FABP4, FABP5, FASTKD3, FBLN1, FBXL12, FBXO2, FOLR1, FOXO1, FRZB, FSTL1, FUT8, FZD2, GALNT14, GNAL, GNG10, GOLM1, GPD1L, GPER1, GPR88, GPRC5A, GPX3, GUCY1A1, HAUS7, HBB, HEATR1,
HMGN3, HMMR, HOXB2, HOXB6, HOXC6, HOXD1, HSPA1A, HSPA8, IFITM2, IFITM3, IKZF1, IL11RA, INHBA, IRAK1, ITGB1BP1, ITM2C, JCHAIN, KANK2, KCNS3, KIF20A, KIF5B, KLHL9, KLK6, LAMP5, LIMCH1,
LOXL2, LPCAT1, LPIN1, LPL, LTBP4, MAGEA3, MAGEA6, MAMLD1, MAOB, MATN2, MECOM, MEOX2, MGAT2, MICAL2, MICU2, MLPH, MMP2, MN1, MRPS2, MSLN, MT1M, MT1X, MTRR, MXRA7, MYH10,
MYLK, NAT1, NDUFS6, NFATC3, NID2, NNMT, NOTCH2, NOTCH2NLA, NPTX2, NR2F2, NRGN, NUAK1, NUSAP1, NVL, NXN, ODC1, OIP5, P3H2, PAEP, PCCB, PCK1, PCLAF, PCOLCE2, PCSK1N, PDE10A,
PDGFRL, PDZD2, PHTF2, PIMREG, PLA2G2A, PLEKHM1, PLK1, PLLP, PLSCR3, POLE2, PON3, PPARG, PPBP, PPL, PPP1R1A, PRDX2, PRDX4, PRKAG2, PTER, PUDP, PXDN, RAB8A, RASL12, RBM34, RBPMS,
RCAN2, RET, RHOBTB3, RIN2, RRP15, RTN1, RTN2, RUNX1, S100A4, SACM1L, SCNN1A, SELENBP1, SIX1, SIX2, SLC39A14, SLC39A8, SLIT2, SMC1A, SNAI2, SPON1, SST, STK39, SUCLG2, SUPV3L1, SUV39H1,
TACC2, TAX1BP3, TCF12, TCN1, TIMP3, TMEM100, TMEM176B, TMSB15A, TNMD, TNNT1, TNS3, TOB1, TRAPPC4, TUBB6, TYMS, UCP2, VBP1, WASL, WFDC2, WTAP, WWC3, ZC3HAV1, ZDHHC13

Down-regulated or lower (242):
ATF3, ENTPD1, PGAP3, PHF1, SLC15A2, AP1S2, FABP7, CPVL, ABCG2, DUSP2, RPS4Y1, HAL, HLA-DRA, PLOD2, GSDME, LTA4H, LY6D, EIF4B, PAMR1, MAP4K4, TFPI2, P4HA1, ECM1, TSPAN5, ZMAT3,
STK38L, APOA2, COL15A1, WDR1, PDE8B, CTSG, CLASRP, PFKL, PAN2, RNASET2, LY75, NCKAP1L, MARCKS, PFN2, CDK5RAP3, DRC9, ERAP2, PLIN3, ARHGAP26, RAB21, KYNU, KDM5D, PTPN22, RAB25, UCKL1,
STX12, COX4I1, TMEM259, SSBP2, ERGIC3, PGD, IGF2BP3, ENO2, FAM131A, CLCA2, FGFR3, PADI2, CNR1, BSG, SPATS2L, TBC1D1, NEU1, YWHAZ, MYB, SV2A, IL2RG, HIPK3, DDB2, RRAGD, GNA13,
RRBP1, LGALS3, SCD5, CST3, CHI3L1, MAP1LC3B, VEGFC, ACTC1, NEUROD1, CAPG, HMGA1, DENND5A, SLC6A6, PLPP3, LYN, GSTM3, PEA15, TAGLN2, SLC2A10, SAT1, RASSF2, LETMD1, CD200, GALNT7, CDKN1A,
DDX3Y, SERINC5, IER3, EIF1AY, ZYX, SEL1L3, RUBCNL, SRC, KCNJ2, CHN2, TBX3, AK4, FOXN3, TP53, KANK1, SNX11, GADD45A, ZNF589, IGFBP2, TFEC, GPM6A, RAD23B, MAX, DDIT4, RASGRP3,
CD3E, S100A7, SPRED2, CADM1, AKR1B10, SWAP70, BEX1, ALCAM, EEF1AKMT3, PSAP, PRNP, KRT5, GSN, TLR4, ANXA1, IFNGR1, LCP1, LMO4, AHSG, KMO, KLF6, MAN1A1, CXCL10, RAMP1, GATM,
BASP1, EREG, CRYBG1, ATF4, ATP2B1, DLK1, IDO1, TSPAN7, SPRR1B, MS4A1, NMI, ARAP2, TUBB2A, NRCAM, ALDH1A1, BTG1, GATA2, LCK, CSTA, SLC35E3, GGA1, KCTD12, TCFL5, PAPSS1, TARBP1,
SLC75A1, PJA2, GRAMD2B, PDE4B, PTRH2, AHCYL1, COQ8A, TSPAN31, STC1, MMP12, STAR, APOC2, TESC, MMP1, SERINC3, GPNMB, STARD3, GM2A, IKBKE, COL1A2, IL1RN, ATP2B4, UBR5, SNX5, HACD1,
IRF6, A2M, GNA14, HHEX, PLEK, GALNT12, DKK1, KRT6B, KDM3A, PRKCSH, ST3GAL5, TACSTD2, MGP, EZR, NT5E, GYPC, CD74, RARRES1, VEGFA, CLEC11A, RIPK2, MAPK14, WASHC4, GANAB, CCNL2,
ATP1A1, PBX1, SPRR3, LAMP3, BCL2A1, HDAC9, CYB5R2, GLUL, NRN1, PI3, CDH3, FCGRT, AZIN1, TRAPPC3, MEF2C, GSTZ1, KRT6A
